Gene set: CRCGN012_HEPG2_24H:B08
Species: Homo sapiens
Database: Harmonizome dataset Carcinogenome Chemical Perturbation Carcinogenicity Signatures
Description: coumarin 20.3 um perturbation at 24 h in HEPG2 (Carcinogenome)
Set type: small molecule perturbation
Association: gene-small molecule perturbation associations by differential expression of gene following small molecule perturbation
Measurement: gene expression by L1000 assay

Increased expression (36):
ST3GAL5 TIAM1 HERC6 P4HTM UBQLN2 HOXA10 NUDT9 CSK INPP4B MLLT11 PEX11A CHMP6 CASP2 LPAR2 IKZF1 STK10 PRR15L SIRT3 DNAJB2 CHN1 USP18 GPER1 HEBP1 ZNF273 NSDHL
DIPK1A EIF2S3 AKT1 ECM1 RFWD3 OAS2 IFI6 ALG6 PLIN3 DDX19A ADAT1

Decreased expression (15):
CCNB2, LDHD, HERPUD1, CNDP2, PDLIM1, TCERG1, RAI14, EIF5, PSMB10, FIS1, CXCL2, CERK, PTPRK, USP6NL, PAGE1
